Gene list: CPC009 MCF7 6H-BRD-K49094915-10.0
Species: Homo sapiens
Database: Enrichr library LINCS L1000 Chem Pert
Set type: genes differentially expressed after treatment with a drug or compound
Resource: https://clue.io/

Up-regulated or higher (59):
- ABCA4 (ATP binding cassette subfamily A member 4)
- ADCY2 (adenylate cyclase 2)
- ADCY9 (adenylate cyclase 9)
- ADH5 (alcohol dehydrogenase 5 (class III), chi polypeptide)
- APC2 (APC regulator of Wnt signaling pathway 2)
- ARHGAP35 (Rho GTPase activating protein 35)
- ASGR2 (asialoglycoprotein receptor 2)
- ATG5 (autophagy related 5)
- ATP6V0A1 (ATPase H+ transporting V0 subunit a1)
- BIRC2 (baculoviral IAP repeat containing 2)
- BZW1 (basic leucine zipper and W2 domains 1)
- CACNA1G (calcium voltage-gated channel subunit alpha1 G)
- CARHSP1 (calcium regulated heat stable protein 1)
- CASC3 (CASC3 exon junction complex subunit)
- CCKBR (cholecystokinin B receptor)
- CDKN2A (cyclin dependent kinase inhibitor 2A)
- CEP76 (centrosomal protein 76)
- CPD (carboxypeptidase D)
- DCK (deoxycytidine kinase)
- ECD (ecdysoneless cell cycle regulator)
- EFCAB11 (EF-hand calcium binding domain 11)
- EIF1AX (eukaryotic translation initiation factor 1A X-linked)
- EPAS1 (endothelial PAS domain protein 1)
- ERAL1 (Era like 12S mitochondrial rRNA chaperone 1)
- GHR (growth hormone receptor)
- GOLGA2 (golgin A2)
- GPRASP3 (G protein-coupled receptor associated sorting protein family member 3)
- GRN (granulin precursor)
- GTF2H3 (general transcription factor IIH subunit 3)
- GYG2 (glycogenin 2)
- H2AX (H2A.X variant histone)
- HMBS (hydroxymethylbilane synthase)
- HSPG2 (heparan sulfate proteoglycan 2)
- IFT122 (intraflagellar transport 122)
- IL13RA1 (interleukin 13 receptor subunit alpha 1)
- ITCH (itchy E3 ubiquitin protein ligase)
- KAT7 (lysine acetyltransferase 7)
- KCNJ12 (potassium inwardly rectifying channel subfamily J member 12)
- KHDRBS3 (KH RNA binding domain containing, signal transduction associated 3)
- MAGOHB (mago homolog B, exon junction complex subunit)
- MVB12B (multivesicular body subunit 12B)
- NKAPD1 (NKAP domain containing 1)
- NPRL3 (NPR3 like, GATOR1 complex subunit)
- NR0B1 (nuclear receptor subfamily 0 group B member 1)
- NR0B2 (nuclear receptor subfamily 0 group B member 2)
- NR2E3 (nuclear receptor subfamily 2 group E member 3)
- PDGFRA (platelet derived growth factor receptor alpha)
- PLCE1 (phospholipase C epsilon 1)
- PRPF18 (pre-mRNA processing factor 18)
- PRY (PTPN13 like Y-linked)
- PTN (pleiotrophin)
- QPCT (glutaminyl-peptide cyclotransferase)
- RANBP9 (RAN binding protein 9)
- RFX5 (regulatory factor X5)
- SEC63 (SEC63 protein translocation regulator)
- SMNDC1 (survival motor neuron domain containing 1)
- THAP9 (THAP domain containing 9)
- TLCD3A (TLC domain containing 3A)
- ZNF646 (zinc finger protein 646)

Down-regulated or lower (28):
SNTB2, CDC42, DHRS2, QTGAL, ATP2A3, HDAC6, FEN1, FAM234B, DDX19A, VIPAS39, BBS7, ARHGAP25, RBMS1, LEPR, SEC61A2, OPLAH, CA4, TFDP1, HADHA, OR2W1, MBNL1, AMIGO2, CD7, NIBAN1, CPNE3,
EML3, AFF1, IFNA2
